# CHUK_knockdown_108_GSE27869

Organism: Homo sapiens
Source: Enrichr library Kinase Perturbations from GEO
Set type: genes differentially expressed after knockdown, knockout, mutation or overexpression of the named gene
Resource: http://www.ncbi.nlm.nih.gov/geo/

Up-regulated or higher (300):
RSBN1, ACSS1, EPB41, NPTXR, DYRK3, ZFYVE9, ZBTB11, CCNP, RPUSD2, ACVR1B, SIRT1, SS18L2, ECHDC1, BCAS4, VAPA, ST13, ZNF697, TMED3, GTPBP8, XPO7, ACAP2, EIF1B, UTP15, C18ORF21, CLOCK,
ECI1, MPZL1, ANGEL1, STX6, GLUL, METRNL, PSMB1, ORAI2, LAMTOR5, AKAP17A, UPF1, CRYZL1, TOMM34, LACTB, TTC19, COPZ2, TMEM50B, TSPAN3, BRI3, MTRF1L, CIAO2A, PIP4P2, PLAA, KIAA1328, LPCAT1,
NBPF3, ATF1, TM2D2, TXNDC15, CALCOCO2, MTFR1L, RHEB, ADO, RPS11, FOXP1, NAA10, CHST2, ATG14, ANKH, TMEM263, IER3, OCEL1, PCCA, GRAP, TMEM242, PLSCR4, CPLANE1, ABCG1, GGA2, TCF25,
RPL14, USP13, BANP, VPS26A, MPND, NOTCH2, ZMAT2, MARCHF6, COX10, ADAMTS14, LRRC59, STX2, CABLES1, CKLF, POLDIP3, LRRC49, STX7, ARL15, MTM1, LOC158402, SDC4, SIRAL1, PRPF3, MOSPD1, RAB11A,
JPT2, GNPNAT1, MGA, ZNF25, MAGED2, FEM1B, TSPEAR, ATP6V1E1, DBF4, MIGA2, CSPG4, MKRN1, PRC1, NECTIN3, DCK, APOC4, MTFR1, IGFBP7, DDX21, PCAT19, MAFG, STAM, RAPH1, PTPRD, KLF7,
RIOK2, ACAD9, ABI2, MAPRE3, CDR2, DHDH, CENPP, KTI12, MYDGF, GABPB1, SETD7, CHST11, CLEC2B, ZNF23, EXOSC2, TMEM51, WDR6, PPP1R8, SETD1B, UBE2R2, PHF13, SFT2D1, TMEM126A, UBE2K, AMMECR1L,
CDYL, SS18L1, CTSL, BTRC, SERGEF, LRRC23, DPF2, SHOC2, MOB3A, RAB22A, RAP2C, TPCN2, GSTM3, FAM20C, GATC, TLCD3A, TNFAIP1, CAPZA1, ADH5, TMEM38B, FUNDC2, PSMD1, NCOA1, TMEM181, RNGTT,
OSER1, EPHB4, TM9SF4, TXNDC11, ZBTB7A, GPR157, MRPL10, TJAP1, ARSK, MRPL13, ATXN7L3, LAMTOR3, RAB11FIP1, DYNC2I2, TNNT3, WDR37, ZCWPW1, COMMD9, STK32B, SLC61A1, PLPP1, PDGFA, ZBTB34, ABHD14B, STARD9,
PCTP, PLEKHO1, STXBP1, EPB41L4A, GARRE1, DNAJC3, RAC1, TAF5, ERLEC1, TMEM131, MSANTD3, WDR41, ZCCHC7, FBXW11, DUSP14, CREM, LSMEM1, HIPK2, BMP2K, MAGED4B, STARD3NL, ACSL1, LRRC42, DNAJB12, MAP1LC3B,
CLTC, RPL38, LDAH, PDE6D, KCTD5, CYB5R3, UBE2O, MAOB, DTNBP1, EDC3, CYSTM1, CDR2L, CARD8, PGRMC2, KDELR2, TTC1, AK4, ACTR5, GOPC, NOTCH1, GLCE, HCN4, POLR2D, WDR19, SMAD2,
NUDT3, ZNF639, INPP4A, RNASEH1, NOP10, FAM8A1, NOL4L, FBXO21, POLR3D, TBC1D15, RBBP9, URI1, C8orf76, GPN3, OGFRL1, PTCD2, SPRTN, SYNCRIP, ERH, RAB11FIP2, SIK2, CDKL1, SOCS5, NDUFA12, TCF15,
CBL, SOD1, PACC1, KCTD15, CRLS1, ZNF236, NFIL3, BBIP1, INIP, UVRAG, KCNMB3, FECH, BUD31, TMEM185B, TRIM33, TM2D3, CHN1, MACF1, ATG4C, ATP7B, BICRA, RFK, ACP2, WAS, NDUFB2

Down-regulated or lower (300):
ZMYM6, FAM133B, FOSL2, LPIN1, INSIG1, POMP, SRI, C10orf95, WDR47, GON7, PTTG1IP, GLE1, ACVR2A, RNASE4, PUM1, RAB8A, SSR1, RPIA, MAML1, FHIP1B, DFFB, QARS, CGGBP1, PAK1, LSM8,
WDR77, NR2C2, ATP6V1A, SH2B3, ANKRD27, FNTA, SMC5, PAPSS1, TSR2, ARPP19, GOSR1, CYYR1, PSMC4, TEKT1, ALKBH3, ZNF83, RCC1L, BROX, TDP1, FAM222B, ZNG1E, GPN2, CHCHD2, NOA1, CHST14,
THSD4, LYSMD3, PRR34-AS1, SNX16, TM6SF1, AAGAB, FITM2, ZNF138, ADPRHL1, PPFIA3, TMEM156, DIABLO, OGDH, EPM2AIP1, ETS2, CD93, SLC39A9, SPATS2, RPRD1A, TAPT1, FAM120A, PDCD10, H4C13, ITGA11, NBEAL2,
IFT52, DBNDD2, MPC1, APLP2, KREMEN1, FAS, RBPJ, P2RY4, ZNF502, ITGB1BP1, SAMD14, GRPEL1, RPL10A, MINDY2, NDFIP1, ANP32E, EFCAB14, SLC34A2, CCNT2, RAB14, AFG2B, NDUFS3, PHIP, UNC50, MASTL,
DBT, NSMF, YTHDF1, GFOD1, HGS, ANKHD1, GADD45A, UBE2Q1, MEX3A, SLC35A1, TBC1D14, TSTD1, PAK1IP1, MORC2, MMAB, PHC1, RPL32, NEDD9, DGCR2, PGS1, CRBN, SH3BGRL3, BCAP29, AMD1, MEIS1,
ICA1, SAMM50, ANKRD13A, EIF2B1, PHC3, RNF141, SLAIN2, TRIM13, HMGCR, SURF1, RPS9, SREBF2, RMDN2, BMX, SNRPB2, ATP6AP1, KLK12, TMOD4, ANAPC13, MARVELD1, CFL2, KNSTRN, POLG, MED17, BPNT1,
GOLGA3, SKIC2, GPANK1, FOXK2, CCDC71L, HNMT, DNAJC24, CHSY1, ZNF583, AIMP1, UBE2J1, MRPL52, LIMK2, CPNE3, AGAP1, KLHL42, RAB2B, EBAG9, ARHGAP42, TPST2, SFT2D2, TFAP2A-AS1, C1orf56, METTL21A, AGAP2,
MITF, PTPN9, ATG16L1, C1QBP, SMARCAL1, LSS, NEDD4, ABRAXAS1, RPS24, RPS16, EEF1B2, CNIH1, SLC25A42, RELT, ERO1B, NOLC1, FLAD1, CZIB, XRCC6, LOC81691, LYRM1, ELMOD2, FASTKD5, HOXA7, PDLIM5,
MRPS14, IGHM, PRDM1, YTHDF3, MMS19, KANK2, TONSL, GAN, BEST2, NPLOC4, WDFY1, TMEM267, PRDX3, RUFY2, KLF3, CNPY4, TMEM216, FGF11, ALAS1, BLTP3A, ZNF586, RRM2B, ATP5F1A, LRRC14, YWHAQ,
CAPN3, WDR73, COQ8A, KIAA0040, RPS27, TBC1D5, ZIC5, CCT8, MICB, PPIP5K2, CDK4, FABP3, CHUK, SFT2D3, GYS2, SSR3, CFDP1, ZNF140, SPTSSA, BTN1A1, MAPKAP1, ZZZ3, UBE2E3, CSN3, NCBP2AS2,
FERRY3, DCAF8, CYP2U1, CARD19, MRRF, DHRS3, MYO10, TM9SF1, ENTR1, NDUFB5, MTF2, TCF12, SUPT16H, ZNF624, MOB4, ITM2B, FRY, TMEM184B, SNRPA1, UTP23, S1PR3, ZNF616, SLC50A1, DYNLRB1, PELI1,
ARSJ, LSM2, RPP40, ILKAP, MAN1A2, ATP6V1G1, GNG5, RAMAC, GPSM1, FDX1, TAF1D, TLNRD1, TOR1A, CSNK1D, LRP8, ZNF35, ARL6IP5, ZBTB20, CASC3, NCOA4, TIPARP, BCS1L, GNG12, SF3A3, RO60

Study: GSE27869
